Set: CPC005 A375 6H-sr 202-10.0
Species: Homo sapiens
Database: Enrichr library LINCS L1000 Chem Pert
Set type: genes differentially expressed after treatment with a drug or compound
Resource: https://clue.io/

Up-regulated or higher (43):
- LHCGR (luteinizing hormone/choriogonadotropin receptor)
- DCUN1D4 (defective in cullin neddylation 1 domain containing 4)
- PBX1 (PBX homeobox 1)
- BNC2 (basonuclin zinc finger protein 2)
- ASGR2 (asialoglycoprotein receptor 2)
- CENPS (centromere protein S)
- NCR1 (natural cytotoxicity triggering receptor 1)
- KCNF1 (potassium voltage-gated channel modifier subfamily F member 1)
- TAFAZZIN (tafazzin, phospholipid-lysophospholipid transacylase)
- AHCYL2 (adenosylhomocysteinase like 2)
- ZNF83 (zinc finger protein 83)
- DSG2 (desmoglein 2)
- ATP2A3 (ATPase sarcoplasmic/endoplasmic reticulum Ca2+ transporting 3)
- AOX1 (aldehyde oxidase 1)
- CLEC11A (C-type lectin domain containing 11A)
- ANKRA2 (ankyrin repeat family A member 2)
- ATP2B2 (ATPase plasma membrane Ca2+ transporting 2)
- CASP6 (caspase 6)
- HUNK (hormonally up-regulated Neu-associated kinase)
- ABAT (4-aminobutyrate aminotransferase)
- ZNF862 (zinc finger protein 862)
- HUS1 (HUS1 checkpoint clamp component)
- PMEPA1 (prostate transmembrane protein, androgen induced 1)
- ATP6V0E1 (ATPase H+ transporting V0 subunit e1)
- APEH (acylaminoacyl-peptide hydrolase)
- MTHFR (methylenetetrahydrofolate reductase)
- SPR (sepiapterin reductase)
- PHKA1 (phosphorylase kinase regulatory subunit alpha 1)
- ERAP1 (endoplasmic reticulum aminopeptidase 1)
- ZNF821 (zinc finger protein 821)
- PRKCI (protein kinase C iota)
- L1CAM (L1 cell adhesion molecule)
- ATXN10 (ataxin 10)
- OPLAH (5-oxoprolinase, ATP-hydrolysing)
- AK2 (adenylate kinase 2)
- PRL (prolactin)
- L1TD1 (LINE1 type transposase domain containing 1)
- ERG (ETS transcription factor ERG)
- TXNRD1 (thioredoxin reductase 1)
- BRCA2 (BRCA2 DNA repair associated)
- DBH (dopamine beta-hydroxylase)
- SCARB1 (scavenger receptor class B member 1)
- ASPH (aspartate beta-hydroxylase)

Down-regulated or lower (25):
- HAVCR1 (hepatitis A virus cellular receptor 1)
- ASMT (acetylserotonin O-methyltransferase)
- BBIP1 (BBSome interacting protein 1)
- DTNA (dystrobrevin alpha)
- IGFBP1 (insulin like growth factor binding protein 1)
- CAMP (cathelicidin antimicrobial peptide)
- ABCB6 (ATP binding cassette subfamily B member 6 (LAN blood group))
- CDK7 (cyclin dependent kinase 7)
- MIA2 (MIA SH3 domain ER export factor 2)
- H4C4 (H4 clustered histone 4)
- CCND3 (cyclin D3)
- PODNL1 (podocan like 1)
- CLU (clusterin)
- C11orf71 (chromosome 11 open reading frame 71)
- CACNG4 (calcium voltage-gated channel auxiliary subunit gamma 4)
- COPS8 (COP9 signalosome subunit 8)
- GYPA (glycophorin A (MNS blood group))
- ZNHIT2 (zinc finger HIT-type containing 2)
- SMYD3 (SET and MYND domain containing 3)
- MBNL1 (muscleblind like splicing regulator 1)
- GABBR2 (gamma-aminobutyric acid type B receptor subunit 2)
- B2M (beta-2-microglobulin)
- NR2E3 (nuclear receptor subfamily 2 group E member 3)
- IL22RA1 (interleukin 22 receptor subunit alpha 1)
- DDB2 (damage specific DNA binding protein 2)
